# BRD-K87541124

Organism: Homo sapiens
Source: Harmonizome dataset LINCS L1000 CMAP Chemical Perturbation Consensus Signatures
Set type: small molecule perturbation
Association: gene-small molecule associations by differential expression of gene following small molecule perturbation
Measurement: gene expression by L1000 assay

Increased expression (200):
FBN1, CCL17, PLTP, BBOF1, TRIM13, SLC37A1, CRLF1, SLC9D1, PSMB4, DUSP22, ADRB3, SPP1, COPZ2, ACYP2, HEBP2, ZBTB16, E2F5, LMBRD1, SPA17, CRYZL1, PIGP, GPX3, COQ3, IL4R, GPX7,
RDX, RPL9, IQCK, MED28, TMBIM1, TNPO2, CRYAB, PLN, SIK2, ADA, ADCY8, KIT, PBX2P1, CPA3, RAB13, TUBA4B, PNLIPRP1, PSMA7, BCL2L11, UCHL1, NMB, ARL3, DAPK2, EXTL2, HOXB3,
PCDHB3, C8orf44, MORN1, CYBA, ALDH18A1, MANF, FBXL2, ANXA11, SNCAIP, LAIR2, STK24, TIMM10, GCNT1, KPNA3, SUGCT, INTS3, IPO5, GLUL, UCP3, ALX1, TMEM135, C3AR1, GSTO1, POM121, OSBPL9,
SERPINF1, HACD1, RCN2, ROBO3, ZNF430, RPS13, RPL17, ALOX15, FOLR2, RBM17, POLDIP2, EFEMP2, MARCHF2, CEBPE, RPS6, F13A1, PSMB3, SRRM1, RPS29, PSMA1, PTGES2, CUTC, GALNT12, RPLP2, RHAG,
MYH11, CRYL1, PCDHB12, USP14, ACVR2B, HTR2B, FOXJ1, DDR1, MR1, MCF2L, RRAGD, CCL18, DNAH7, TSPAN31, NUDT9, PSMD14, PDIA4, LOX, ATP7A, UBL3, KCNIP2, IBSP, RSU1, PDSS1, PTPRCAP,
CD40, GALNT2, TSNAXIP1, RPL34, SCAF8, CCL22, NMD3, HAMP, NT5C2, IL3RA, ZNF91, AGPAT3, PGM1, UGGT2, PITPNM1, RPL10A, DNAAF11, CRH, SLA, BTN2A3P, PDE9A, LIPE, PPP4C, YAF2, GMPR2,
MS4A4A, ABT1, CBX6, HINT1, ALOX5AP, LAMB3, S100P, DOCK2, SAA4, MNX1, DDOST, GALNT1, MYCBP, RPS8, TPRKB, COPS2, ZNF124, FCER1A, CPD, SH3PXD2A, CHRNB1, BCCIP, UPK1B, CFAP298, DNAJC1,
RPS7, DLGAP1, ATP2B4, CDH22, XYLB, ARID3A, PEAK1, BAG2, COMP, MUC5AC, NDUFS1, GEMIN7, MSX1, RPL35A, GLO1, NPEPPS, CSTB, RPL14, LAMC1, PER1, GCHFR, WFDC8, SLC2A10, ATP7B, NDUFA7

Decreased expression (297):
EXT1, ZBTB24, FGF4, GRM7, ATG3, KCNJ10, ZNF263, TEAD4, ANK3, PRR15L, LINC00588, NPC1L1, UFM1, CAMSAP2, SGCG, NPTX2, MICAL1, CCDC47, INSL3, FKBP1A, ZNF480, RIC3, GLOD4, LRTM1, FSCN3,
SPRY4, IFNA1, DDAH1, IL13RA2, TULP2, LAMC3, PPEF1, STK10, PRKAR1A, ASB4, EFCC1, LHCGR, BTBD18, GNPTAB, RAP1GAP2, POLR3G, BUB3, TRIM62, GPC5, ALLC, HNRNPH1, BDNF, YY1AP1, KDM4D, TRAPPC2,
MKKS, HNRNPA2B1, CYLC2, YTHDC2, GNG12, SEMA3E, CHSY1, HS3ST3B1, CYP17A1, EMID1, PRPS1L1, SIGLEC1, KIRREL1, HOXD1, CA10, TAF2, LDHAL6B, LAPTM4A, PGRMC2, CELSR3, TSN, RAB11A, PLSCR2, SLC8A1, ZNF268,
UBQLN3, TTI1, CCNA1, ASCC3, SUN1, ATP8A2, OR2J3, ACVRL1, GRM5, CBLL1, TUG1, RNF187, SLC16A2, PRPF3, PPIP5K2, OPN1SW, RAB3GAP1, PLK2, SEZ6L, SHCBP1, IFRD1, SERPINB7, PSG9, REST, NAPA,
FGF12, ZNF440, NOAZFP, CA5BP1, ASPHD1, TSSK2, TRA2B, TSBP1, HSPA12A, VAMP2, KLF10, IER2, PDHA2, KRTAP2-4, AADAC, GCM2, CYP2U1, IFNA5, TUBG2, TERF1, NARS1, HSD3B1, GABRB3, VENTXP1, FBXL7,
H2BC5, CDH13, CHAC1, MMP27, OCM2, ZGPAT, NANOG, CHODL, PLAAT1, RPUSD2, PTPRG, SPO11, DPPA4, POU2F3, CACNG4, RBM22, DENND2A, ZNF674, DCC, BTG4, SCN11A, ATG10, SLITRK3, SLC25A31, ALDH3B2,
ARHGEF3, PIP, NCOR1, CST5, NTNG1, DNMT3L, ADAM23, ARSJ, FBXW2, THSD4, CNTN1, H2BC17, RTN2, CRYBG1, DMWD, TAS2R3, FCN2, SP2, TFAP2C, LRP1B, TTLL7, STXBP5L, RNF10, CYB5R2, ZNF223,
MYBL1, LRRTM4, ZNF544, MPPED2, INSL6, GRID2, VIPR1, CEP164, RAPGEF4, IPPK, NHS, ZP2, NOL3, ZNF682, MYO9A, KRTAP4-7, UBA5, DSC1, PBLD, ZNF23, PCYOX1L, SUPV3L1, NOX3, MKRN1, TXNL4B,
THAP10, LPCAT1, SPECC1L, ATXN3L, GEMIN4, MSN, TNP2, KCNIP1, GRIA4, CTAGE1, TES, AMELX, TXK, GDF3, LGALS13, NEK1, LTB4R, UNG, ITSN2, KCTD13, SCN8A, SEC14L1P1, SDC3, ANKRD7, TBC1D29P,
TNFRSF10B, ZNF280B, ACSL1, SLC4A8, GS1-600G8.3, PAX4, HNRNPH3, NGLY1, HESX1, NR4A2, NGFR, TMEM39B, ETV4, NCALD, WDCP, MRM3, ST8SIA5, IL17B, ARL15, STC2, FOXM1, ETV5, GDAP1, WWP2, BCAN,
MGLL, AFAP1, PTH2R, PWAR5, PSIP1, MEST, VNN2, DPEP2, CLPB, KIAA0040, GRIA3, UNC93A, TPP1, ALDH9A1, BSDC1, RAB17, THAP9, ZRSR2, UBE3A, ANGEL2, OR2B2, RAD17, LUC7L3, NAA16, RFPL1,
KCNH6, SLC35A5, HAUS6, PAFAH2, C2orf42, SOX18, HIF1AN, GPR19, REEP1, KCTD2, SIRT1, KCNJ3, CRISP2, SEMG1, USP29, SUSD4, FEM1C, GAPDHS, SLC47A1, PGK2, MGST2, FXYD7
